Organism: Homo sapiens
Source: Harmonizome dataset Tahoe Therapeutics Tahoe 100M Perturbation Atlas
Set type: drug perturbation
Association: gene-drug perturbation associations by differential expression of gene following drug perturbation
Measurement: gene expression by RNA-seq

Increased expression (100):
MYH9 NAMPT RPS3 RPS12 MSN TAPBP RPS6 AKAP12 HSP90AB1 SOD2 APLP2 B2M LRRFIP1 VEGFA RTN4 IGFN1 MT2A FNDC3B BNIP3 NPM1 RB1CC1 ELL2 RPS2 ARRDC3 TNIP1
SPARC ZFP36L1 C3 NAV2 SPTBN1 HNRNPA2B1 FLNB MKI67 CENPF EEF1G GBE1 TENT5A ADM STAT1 UBA6 ETS1 FHIP1A RPS8 IRAK2 HIVEP2 FAM219A AMPD3 PDE10A BCLAF1 SEPTIN9
TOP2A LOXL2 RACK1 RPS17 NRIP1 RPL11 KTN1 RPS4X EZR PLIN2 TPM3 RPL37A SDK1 ERRFI1 ABCA1 FOSL1 YBX1 RND3 MXI1 SFTPA2 ITGB1 ZNF395 PPP1R15A POLR2A TRIO
SRRM2 PTPN1 PRKRIP1 CALD1 AKAP9 CDK19 AFDN SET TLN1 TMED9 DSCAM NGLY1 NOTCH2 CKAP5 FAM13A IFI6 OPTN PCBP2 RPL37 ESYT2 CDCP1 SMAD3 TMF1 GNAI3 HSPA8

Decreased expression (100):
VIM, IER3, GLIS3, TPT1, IQCJ-SCHIP1, EXT1, HSPA5, HMGA2, GAPDH, CDH13, RPS24, ZFAND3, BICC1, COL6A3, HSP90B1, CANX, TUBB, SFRP1, FN1, PGK1, IGFBP3, NHS, GNB1, ZSWIM6, IMMP2L,
AHNAK, PAPPA, CTSD, ERO1A, VCL, SMYD3, QKI, INTS6, PTPRK, TGFBI, KDM3A, EEF2, VDAC1, ACTG1, WSB1, ABI3BP, PABPC1, TMEM123, SMURF2, THBS1, SLC35F3, HMGA1, YWHAZ, TKT, ERBIN,
GNAS, CALR, ACSL4, NF1, OGA, MED13, RPL36A, ZBTB20, RBM39, ARIH1, IARS1, RHEB, SOX5, SEMA3A, FRMD4A, TMSB10, ATRX, ZNF207, AFF4, FMR1, MED13L, NABP1, CUX1, THBS2, LAMP2,
SLC25A36, VCAN, STAU1, AK1, PARD3, NAP1L1, GLIPR1, STRN3, SAMD3, SEPTIN7, RBM3, DDX17, AUTS2, PRKCA, CNNM2, EIF2S3, PRR16, IL1RAPL1, RPLP1, TANC2, FBXO11, IFI16, SVIL, BPTF, COPB2

Gene set: Clofarabine_SNU-423
Clofarabine perturbation in SNU-423 cell line (Tahoe Therapeutics)
